# NFIA_Deficiency_GDS2775_640_mouse_Postnatal brains (at P16)

Organism: Mus musculus (genes given as human orthologs)
Source: Harmonizome dataset GEO Signatures of Differentially Expressed Genes for Gene Perturbations
Set type: gene perturbation
Association: gene-gene associations by differential expression of gene A following perturbation of gene B
Measurement: gene expression by microarray

Increased expression (229):
TUBB, SERBP1, BRI3, SMC2, CCKBR, SLC35B2, OR10J5, H2AZ2, SEC24C, CD200, RPL5, SOCS2, HSBP1, RWDD4, SNRPD2, CKS2, GTPBP1, BARD1, SEPTIN9, CDC37, RIMKLB, SFRP1, CIRBP, ZPR1, CCNB1,
PRMT1, KRT35, SLC39A8, GNAT2, LCP1, NPNT, SEC61G, DPYSL3, TRA2B, TYROBP, RTL6, PPIC, FKBPL, LPL, CRYM, NNAT, CDKL2, EPHA2, DNAAF11, DLX1, RANGRF, H2BC11, MRPS22, HMGB2, LMNA,
SRSF6, DR1, KLHL7, SYT17, GAP43, RPS5, TCEA3, WDR26, MYBL2, EFNB2, SSTR1, MCM10, RPL10A, GRID1, METAP1, RPS12, RAC3, CHMP7, SART3, XRCC5, FIGLA, DNAJC4, CCN3, RBM39, RRN3,
RPS19, APCDD1, ACTA1, WDR6, SSR1, LY6H, BCL2L11, TRAF4, SURF2, GUCY1B1, ZBTB37, RPS23, RACK1, SMC4, ICOS, VAV1, ERH, IBSP, TMEM147, NT5DC2, DHFR, EDNRB, KCNJ9, HLA-DOB, MAPK10,
CNN3, EIF4H, CRABP1, IDS, IMPDH2, ADORA2B, MEF2C, RPL7, COL26A1, ECE1, DCX, JPT1, COL18A1, RTCB, ISLR, SETD6, STK16, IL11, RAP2A, ACAA1, YBX1, RAB5C, GRIK1, RPS7, MKI67,
HES6, POLR3A, H2AC21, PRC1, GDF11, IGFBP2, COL11A2, SCIN, CLPB, LYPLA2, RPP14, SPINK4, RPS15A, ITGA6, POSTN, GLDC, GMIP, P2RY2, STK11, H19, MUTYH, SIX1, ABCD3, CD63, PTPRZ1,
TNFSF10, UTP3, MKRN3, ABRACL, DEAF1, CCDC28B, METTL3, GMCL1, ATP6V0C, RPGR, RBM3, RUNDC3A, RPS26, SPP1, FABP7, EIF4E, ANAPC5, S100A6, RANBP1, COL5A2, TGM2, MMP14, SH3BGRL, TCF4, APOBEC2,
RPLP0, NKX2-5, SOX4, PPP1R14B, WWC1, MARCKSL1, ARL6IP1, CYP19A1, MRTFA, MRPS15, DHODH, THBS1, GON4L, KCNMB1, MFAP2, DBN1, TEX9, LUM, CLGN, HAO2, MDM4, COL1A1, RBMX, SMARCC1, RBPMS,
DLX2, CSHL1, ST6GALNAC5, UBXN8, TRMT2A, ATP5MC2, CD151, CRMP1, CTLA4, APOA1, APOF, SEH1L, ROR1, APBB1IP, SLC1A4, MAS1, ART3, DDIT4, TSPAN6, UFM1, BZW2, MAGED2, TXN, PRDX4, TBX15,
FABP5, FXR1, IQGAP2, GTF3C5

Decreased expression (252):
AADAC, ABCB1, ACTR10, ADCY7, ADI1, ADM, ADSS1, AGT, AK1, ALDH1A1, ALDOC, ANK1, ANKRD1, ANKRD40, ANLN, AP3D1, APOD, ARF5, ARGLU1, ARHGEF3, ART1, ATG7, ATN1, ATP1A2, ATP1B2,
ATP5MC1, ATXN7L3B, BTBD3, BTG1, CA2, CA4, CA8, CACNA1G, CALB2, CBLN1, CCKAR, CCL11, CCL2, CCS, CD44, CD8B, CHMP2B, CHPT1, CIAPIN1, CITED2, CLDN11, CLIC4, CLU, CMTR2, CNOT8,
CPE, CSNK1G2, CSRP1, CST3, CTCF, CTNNA1, DAO, DBNDD2, DCLRE1A, DDR1, DIO2, DLAT, DNAJB2, DNAJC3, DNPEP, EFHD1, EMC10, EN2, ENO2, ENPP2, ENTREP3, ERBB3, ETV1, EVI2A, FAM3D,
FCGRT, FGF1, FLT4, FNBP1, G6PC3, GABRA6, GABRD, GAS1, GAS7, GDI2, GFAP, GJB6, GPR37L1, GPR83, GPSM3, GRIA1, GSN, H2BC10, HADHB, HCFC1R1, HDLBP, HES2, HMOX2, HMX1, HOXA2,
HR, HSD11B1, HSP90AA1, HSP90B1, HTRA1, ID4, IFIT3, IFNA4, IFT27, IL16, IMPA1, ISG20, ITIH3, ITM2A, ITPR1, JMJD6, JMJD8, JOSD2, KAT2B, KCNA1, KCNA2, KCNJ12, KCNK1, KRR1, KRT32,
LATS2, LCAT, LCN2, LDLR, LHCGR, LHX5, LPAR1, LSP1, MAG, MAL, MCAM, MED24, MGP, MIX23, MOBP, MOG, MPP3, MRPL18, MSRB1, MYBPC3, MYOC, MYPOP, NAA15, NCF4, NCKAP1,
NDE1, NDRG1, NDRG2, NDUFB7, NEFH, NEFL, NELFA, NEUROD1, NEUROD4, NKX6-2, NR1D2, NR3C1, NT5DC3, NTMT1, NTRK2, NTSR2, NUDT3, NUP107, OGDH, ORC5, OSBPL1A, OTUD7B, PACSIN1, PADI2, PAX3,
PCGF2, PDC, PELO, PEX13, PHKB, PHKG1, PHLDB1, PICK1, PKIB, PLA2G5, PLA2G7, PLP1, POLR1D, PPEF2, PPP6R3, PRKCD, PROM1, PTGFRN, PVALB, PYGM, RABGGTA, RGS6, RGS8, RNF13, RPL39,
RSL24D1, S100B, SCAMP2, SCD, SCN1A, SCN1B, SCRG1, SDC4, SDHA, SDSL, SELPLG, SEPTIN4, SERF2, SKAP2, SLC12A2, SLC25A5, SLC6A12, SMAD7, SMIM20, SNRK, SPARC, SPECC1, SPSB1, SRM, STC1,
SUGP2, SYT2, SYTL4, TFPI2, THRSP, TKTL1, TMEFF2, TRAPPC3, TRIM59, TSC1, TSC22D4, TTR, TUBB4A, UBL3, UBL4A, UCK1, UGT8, UPF2, USP7, VTI1B, WDR48, XIRP1, YIPF5, ZFPM1, ZNF358,
ZNF385A, ZNF503

Study: GDS2775
Link: http://www.ncbi.nlm.nih.gov/geo/query/acc.cgi?acc=GDS2775
